Organism: Homo sapiens
Source: Enrichr library LINCS L1000 Chem Pert
Set type: genes differentially expressed after treatment with a drug or compound
Resource: https://clue.io/

Up-regulated or higher (142):
- ADD3 (adducin 3)
- ADH1B (alcohol dehydrogenase 1B (class I), beta polypeptide)
- AGPAT1 (1-acylglycerol-3-phosphate O-acyltransferase 1)
- AKAP7 (A-kinase anchoring protein 7)
- ALDH1A3 (aldehyde dehydrogenase 1 family member A3)
- ALDH2 (aldehyde dehydrogenase 2 family member)
- ALDH5A1 (aldehyde dehydrogenase 5 family member A1)
- ANXA1 (annexin A1)
- ANXA11 (annexin A11)
- APLP2 (amyloid beta precursor like protein 2)
- ARPC1B (actin related protein 2/3 complex subunit 1B)
- ASPN (asporin)
- ATP5F1D (ATP synthase F1 subunit delta)
- BAG1 (BAG cochaperone 1)
- BBLN (bublin coiled coil protein)
- CALCRL (calcitonin receptor like receptor)
- CAV1 (caveolin 1)
- CAV2 (caveolin 2)
- CAVIN1 (caveolae associated protein 1)
- CAVIN2 (caveolae associated protein 2)
- CCN1 (cellular communication network factor 1)
- CCN2 (cellular communication network factor 2)
- CD302 (CD302 molecule)
- CD81 (CD81 molecule)
- CHRDL1 (chordin like 1)
- CKB (creatine kinase B)
- CLDN1 (claudin 1)
- CLDN10 (claudin 10)
- CLIC4 (CLIC family member 4)
- COL11A1 (collagen type XI alpha 1 chain)
- COL5A2 (collagen type V alpha 2 chain)
- COPZ1 (coat protein complex I subunit zeta 1)
- COTL1 (coactosin like F-actin binding protein 1)
- CPD (carboxypeptidase D)
- CPM (carboxypeptidase M)
- CTSC (cathepsin C)
- CXADR (CXADR cell adhesion molecule)
- CXCL8 (C-X-C motif chemokine ligand 8)
- CXCL9 (C-X-C motif chemokine ligand 9)
- CYBRD1 (cytochrome b reductase 1)
- DBN1 (drebrin 1)
- DDAH1 (dimethylarginine dimethylaminohydrolase 1)
- DHRS3 (dehydrogenase/reductase 3)
- DNPH1 (2'-deoxynucleoside 5'-phosphate N-hydrolase 1)
- DUSP1 (dual specificity phosphatase 1)
- EIF5A (eukaryotic translation initiation factor 5A)
- EPCAM (epithelial cell adhesion molecule)
- EPHX1 (epoxide hydrolase 1)
- FAM149A (family with sequence similarity 149 member A)
- FN1 (fibronectin 1)
- FOLR1 (folate receptor alpha)
- FOSB (FosB proto-oncogene, AP-1 transcription factor subunit)
- G0S2 (G0/G1 switch 2)
- GALNT12 (polypeptide N-acetylgalactosaminyltransferase 12)
- GAMT (guanidinoacetate N-methyltransferase)
- GBP1 (guanylate binding protein 1)
- GFUS (GDP-L-fucose synthase)
- GNS (glucosamine (N-acetyl)-6-sulfatase)
- GPM6A (glycoprotein M6A)
- GPNMB (glycoprotein nmb)
- GPX1 (glutathione peroxidase 1)
- GSTM3 (glutathione S-transferase mu 3)
- GSTP1 (glutathione S-transferase pi 1)
- HCAR3 (hydroxycarboxylic acid receptor 3)
- HLA-DQA1 (major histocompatibility complex, class II, DQ alpha 1)
- HMGA1 (high mobility group AT-hook 1)
- HOMER2 (homer scaffold protein 2)
- IDO1 (indoleamine 2,3-dioxygenase 1)
- IFITM2 (interferon induced transmembrane protein 2)
- IFITM3 (interferon induced transmembrane protein 3)
- IGFBP7 (insulin like growth factor binding protein 7)
- IL6ST (interleukin 6 cytokine family signal transducer)
- ISYNA1 (inositol-3-phosphate synthase 1)
- ITGB5 (integrin subunit beta 5)
- KCNJ15 (potassium inwardly rectifying channel subfamily J member 15)
- LAMP3 (lysosome associated membrane protein 3)
- LAPTM4B (lysosomal protein transmembrane 4 beta)
- LCN2 (lipocalin 2)
- LRBA (LPS responsive beige-like anchor protein)
- LYN (LYN proto-oncogene, Src family tyrosine kinase)
- MAOA (monoamine oxidase A)
- MBNL2 (muscleblind like splicing regulator 2)
- MDFIC (MyoD family inhibitor domain containing)
- MEIS2 (Meis homeobox 2)
- MET (MET proto-oncogene, receptor tyrosine kinase)
- METRN (meteorin, glial cell differentiation regulator)
- MT1M (metallothionein 1M)
- NID1 (nidogen 1)
- NTS (neurotensin)
- OLFM4 (olfactomedin 4)
- P4HTM (prolyl 4-hydroxylase, transmembrane)
- PDK4 (pyruvate dehydrogenase kinase 4)
- PDZK1IP1 (PDZK1 interacting protein 1)
- PFKM (phosphofructokinase, muscle)
- PGGHG (protein-glucosylgalactosylhydroxylysine glucosidase)
- PLPP1 (phospholipid phosphatase 1)
- PLS3 (plastin 3)
- PODXL (podocalyxin like)
- POLR2L (RNA polymerase II, I and III subunit L)
- PON2 (paraoxonase 2)
- PPIC (peptidylprolyl isomerase C)
- PRKACB (protein kinase cAMP-activated catalytic subunit beta)
- PRKAR2B (protein kinase cAMP-dependent type II regulatory subunit beta)
- PSMB9 (proteasome 20S subunit beta 9)
- PSPH (phosphoserine phosphatase)
- PTGS1 (prostaglandin-endoperoxide synthase 1)
- R3HDM4 (R3H domain containing 4)
- REG1A (regenerating family member 1 alpha)
- RGS5 (regulator of G protein signaling 5)
- RHOV (ras homolog family member V)
- RSAD2 (radical S-adenosyl methionine domain containing 2)
- RUBCNL (rubicon like autophagy enhancer)
- SAT1 (spermidine/spermine N1-acetyltransferase 1)
- SCARB2 (scavenger receptor class B member 2)
- SCD5 (stearoyl-CoA desaturase 5)
- SCP2 (sterol carrier protein 2)
- SEL1L3 (SEL1L family member 3)
- SERPING1 (serpin family G member 1)
- SORBS3 (sorbin and SH3 domain containing 3)
- SORD (sorbitol dehydrogenase)
- SPARC (secreted protein acidic and cysteine rich)
- STC1 (stanniocalcin 1)
- STOM (stomatin)
- SUCLG2 (succinate-CoA ligase GDP-forming subunit beta)
- TAF10 (TATA-box binding protein associated factor 10)
- TFPI2 (tissue factor pathway inhibitor 2)
- TGFA (transforming growth factor alpha)
- THY1 (Thy-1 cell surface antigen)
- TMEM158 (transmembrane protein 158)
- TNFSF10 (TNF superfamily member 10)
- TPD52 (tumor protein D52)
- TSPAN4 (tetraspanin 4)
- TTC3 (tetratricopeptide repeat domain 3)
- UBE2E3 (ubiquitin conjugating enzyme E2 E3)
- UCHL1 (ubiquitin C-terminal hydrolase L1)
- UQCR11 (ubiquinol-cytochrome c reductase, complex III subunit XI)
- VAMP7 (vesicle associated membrane protein 7)
- WNT4 (Wnt family member 4)
- WSB1 (WD repeat and SOCS box containing 1)
- XAF1 (XIAP associated factor 1)
- XPNPEP1 (X-prolyl aminopeptidase 1)
- ZMYM2 (zinc finger MYM-type containing 2)

Down-regulated or lower (149):
CDC123, PCNA, POLE2, RNMT, CREBBP, MELK, NFKBIA, CA12, JMJD6, TSKU, KRT17, CCNA2, HPGD, PTRH2, LYPD3, CDK1, GINS1, GSPT2, IGFBP4, NGDN, KDM2A, FASTKD5, CCNF, IER3, CDC20,
PARP2, DNAJB1, XBP1, KPNA2, JCHAIN, MED6, TFB2M, NUP88, SNRPB2, DDX39A, DCPH1, BLCAP, CRNKL1, GATA3, KRT15, TLE1, IGFBP5, ATP1B1, IMP3, PHF20, SFN, S100P, TXLNA, CHERP, CSNK1D,
GEMIN4, CDKN1B, HSPA8, CEBPB, CALML5, OPN3, DNAJA1, UCK2, LTF, RAE1, KLK6, CXCL14, CSE1L, ATMIN, MAVS, TBP, SORL1, TUBB2A, FCGBP, MED17, KRT14, TSPYL5, MCM10, CSTF1, ACKR3,
IST1, CDS2, CGRRF1, ZNF217, METTL18, ADNP, PLAGL2, PTX3, MGP, CDC42EP4, SPRR1B, CD164, SNX5, NOP56, SERPINB5, KRT6B, GALNT6, BAG3, CDK7, PRNP, TFF1, MARCKS, ESR1, NUP62, DLK1,
NOL11, UBE2C, SMG8, TACSTD2, GLOD4, HSPA1A, C2CD5, POLG2, TOB2, CANT1, ABCF3, AKR1C3, MREG, ARMCX6, CHORDC1, PPM1D, MYC, IDI1, H2BC8, CX3CR1, PLK1, USP7, IGL, TGFBR3, PRP4K,
YWHAE, IER5, ZFP36L1, SNRPB, AURKA, GINS2, CALML3, TIMM9, CDCA4, ISG20L2, BAMBI, RIOX1, TPX2, HSPA6, IGF1R, DHRS2, SMAD7, H2AX, RNPS1, TOB1, SOX4, ZIC1, MAL, NXT1

Gene set: LJP007 MCF7 24H-CGP-60474-0.37
